Set: Quinpirole
Species: Homo sapiens
Database: Enrichr library LINCS L1000 Chem Pert Consensus Sigs
Set type: genes differentially expressed after treatment with a drug or compound
Resource: https://maayanlab.cloud/sigcom-lincs/#/Download

Up-regulated or higher (248):
AAMDC, ABCC4, ACKR1, ACTA1, ADCY2, ADGRG2, ADH1C, ADRA2A, AGPAT2, AGR2, AK1, AKR1C1, AKR1C2, ALCAM, ALPL, ANXA3, APOBEC3B, APOD, AQP1, ARG1, ARMCX2, ARPC5L, ARPP19, ASS1, BAG2,
BIN1, BSPRY, BST2, CA12, CAP2, CASP7, CBX3, CCL21, CCL4, CCL5, CCN2, CCND1, CD320, CD36, CDC20, CEACAM6, CEACAM8, CFB, CFH, CGA, CH25H, CHRDL1, CILP, CIT, CKB,
CKM, CLINT1, CNDP2, COCH, COL15A1, COL3A1, COL4A5, COL5A1, COMP, CPA3, CPT1A, CRYAB, CTSV, CXCL1, CXCL14, CXCL2, CXCL5, CXCL8, CYCS, CYTIP, CYTL1, DEPTOR, DIO2, DLK1, DPT,
E2F2, ECPAS, EDNRA, EGFL6, EGR3, EHF, EIF4E, EIF4G1, ELF5, ENO1, ENPP4, FABP4, FAP, FBLN5, FBN1, FMO2, GABRP, GAL, GAS1, GCNT1, GNAL, GOLGA8H, GOLIM4, GOLM1, GPATCH8,
GYG2, GZMB, HBB, HIGD1A, HMGN3, HSPB8, IDO1, IFIT1, IFITM1, IFRD2, IGF1, IMPA2, INA, JCHAIN, KANK2, KCNE4, KIF20A, KIT, KLHL41, KRT10, KRT17, KRT23, L1CAM, LANCL1, LOX,
LPCAT1, LPL, LRRC17, LTF, MANF, MAP4K4, MAP7, MARCKS, MB, MCUR1, MFAP4, MFAP5, MGAM, MMP3, MMP9, MS4A1, MYBPC1, MYL1, MYL2, NFATC3, NFIB, NLGN4X, NME5, NPR3, NR2F6,
NUP133, OLFM1, OLFML2B, PAK1, PBX3, PCOLCE, PCOLCE2, PCSK6, PDZK1, PEG10, PENK, PF4, PLCB3, PLEKHB1, PNMA2, PODXL, PPBP, PPIH, PPL, PPM1H, PRG2, PRKACB, PRSS23, QDPR, RAB11FIP1,
RAB1B, RARRES2, RBPMS, RCAN1, RCAN2, REN, RET, ROBO1, RTN2, RTN3, S100P, SARAF, SCGB1D2, SCGB2A1, SCGB2A2, SDC2, SELENBP1, SELENOP, SERPINB5, SERPINH1, SFRP4, SH3BGR, SIRT3, SIX1, SIX2,
SLC15A2, SLC44A4, SLN, SLPI, SOSTDC1, SPATS2L, SPINK1, SPRY1, SRD5A1, SRI, STK26, STK39, SUMO3, SYBU, TARP, TATDN2, TCIM, TCN1, TENT5A, TGFBR2, THBS4, THY1, TIMP4, TMEM100, TMPRSS3,
TNC, TNFAIP6, TNNC1, TNNT1, TOX3, TPBG, TSKU, TSPAN13, TUBA4A, TUBB2A, TUBB2B, TUBB3, TUBB4B, TWIST1, TXN, TXNDC9, TXNIP, TYRP1, UAP1, UBE2E1, ZBTB16, ZBTB18, ZIC1

Down-regulated or lower (246):
SERINC5, PIGB, NKX3-1, COPS5, CALHM2, BPGM, TNFSF10, UPP1, SMOX, SH2B3, CYBB, TSPAN7, EIF1AY, TMEM230, LCP2, CCZ1B, POLR2I, EFNA1, FBXO21, SERPINA5, MT2A, ANXA1, GATA6, PTGS2, ASNS,
DSE, CPVL, RTCA, MAL, SLC38A1, MRPS16, SAV1, SLC35A5, BAX, CCR2, MED1, SLC7A7, CD14, ADA, NT5DC2, USP13, IGSF6, FABP6, MED13, MAGEA6, FDX1, IL10RB, LGALS3, PRNP, IPO13,
GPRC5A, RMND1, ZNF551, NAA16, PDP1, CD9, PTPRK, RBM34, SERPINB9, PLPP3, CAPG, HPSE, CYBC1, CD44, GPR137B, ADIRF, MXI1, MARCO, GNA15, PLEKHO1, NSFL1C, PRUNE2, ERBIN, FXYD2, LSR,
MT1HL1, MRPS7, SERPINB8, GALNT6, POLR3E, NPIPB3, SELENOT, LPAR6, CTNND1, SMS, ZC2HC1A, TRPV2, COG7, NRIP1, HOXA10, ELANE, RNF128, BEX1, SRGN, ZNF430, TSC22D1, FDXR, SLC7A11, SNCA, PAPSS2,
RNASET2, PCCB, ZNF331, ABCG2, NR4A2, LGALS2, ATP6V1D, SNX10, LHFPL2, CXADR, KCTD12, NFKB2, MTUS1, MKNK1, CYP1A1, FST, TES, CEBPG, PRAME, BLVRB, KIF5B, LTBP3, TGIF1, CTSB, LAPTM5,
KRT19, CD200, NRN1, JPT1, REG1A, TRIB3, ECHDC2, RFNG, VSIG4, SMAD3, AKAP12, GGA3, SIRPA, DKK1, CYP3A5, ENO2, HMOX1, GTPBP8, CASP10, MT1H, FN1, GRB2, HLA-DPB1, ARG2, PPP2R5E,
STIMATE, BEX4, GIMAP4, MTMR11, DCXR, IDH2, ESR1, FRMD4B, MAGEA3, RABEP2, CHST11, DOCK10, TNFRSF11B, SERPINA1, SYNGR2, SOX9, SLC23A2, SERPINB2, HAPLN1, DDX3Y, NUP85, MTF2, ACP5, MAGEA12, TMEM123,
FCER1G, CHP1, LMO4, ARHGDIB, RFC2, RIOK3, LPP, PSMF1, ATF3, KDM3A, ARHGAP12, YME1L1, ACAT2, MS4A4A, MGP, CHAC1, RDH11, TXNL4B, TICAM1, HBEGF, ADGRG6, CEP135, DHRS2, EMX2, AMIGO2,
QPCT, ABCC1, TMEM147, LEF1, PRKCA, FEZ1, STC2, SNCAIP, HIRA, DUSP4, PSMB8, PHLDA1, FBP1, CNPY3, ARHGEF3, CFI, ZHX2, TLR4, ALDH1A2, REG1B, OAT, BLNK, MAST4, COLEC12, LYZ,
DNTT, FOS, TNFRSF21, ETHE1, LILRB4, PSAT1, FXYD5, TCF7, MAGEA4, GATA3, TTC17, CTH, OPN3, MACF1, LSP1, TOB1, MT1G, PLAC8, CEBPB, RNF130, TACSTD2
